Gene set: TTC38
Species: Homo sapiens
Database: Harmonizome dataset CM4AI KOLF21J CRISPRi Gene Perturbation Atlas
Description: tetratricopeptide repeat domain 38.  (NCBI Entrez Gene Database, 55020)
Set type: gene perturbation
Association: gene-gene perturbation associations by differential expression of gene A following perturbation of gene B
Measurement: gene expression by RNA-seq

Increased expression (237):
FSCN3, TRPV3, LDLRAD2, SLC25A34, ITGA10, MST1R, SERF1B, KCNRG, BSND, PRM1, CD19, COL8A1, SFRP4, ADAM33, CDH10, PCP4L1, HAS1, SHROOM1, PTCH2, GOLGA8N, GSTT2, SPATA32, NHLRC4, RBP2, C2orf80,
ELF4, SRPX2, LYST, PLEKHG7, PDYN, PCDHA3, FBXL8, SPINK4, SPATA31A6, IL1RAPL1, LBX2, HBA2, GPR6, KNG1, ABCC9, PCDHGB3, PTGS1, LCN15, KCNE1, CD69, CPSF2, KCNJ5, TBATA, B3GNT8, ABCG5,
BIRC5, BRINP1, MYBPC1, CSMD3, FETUB, OLIG1, ARHGEF15, ADH1B, TNFSF10, LIM2, GRIN2C, MTNR1B, LOC124900192, LOC112694756, H3-5, STING1, IRAG2, NFIX, PCDHGA9, OTOF, GBP4, GBP2, GBP3, SMIM38, TOMT,
SPATA46, LOC114841035, H2BK1, MINDY4B, CFAP276, SEPTIN12, MEIOSIN, NFILZ, TEKTIP1, RNF227, TAFA3, CAPN9, CCER2, TMEM116, MS4A13, PIWIL2, TBX3, ARNT, TLR4, C3orf80, DEFB1, PCDHB10, PCDHB11, ASIC2, ABCB11,
UGT2A1, PNLIPRP2, MYH6, SPRR2F, MLN, TBC1D3L, TMPRSS7, ASB4, MAGIX, PRDM7, PRDM6, PTPRQ, MYO16, NPFFR1, AKR1B10, CSF2RB, S100Z, MAP3K19, PRKD2, SERINC4, SLC11A1, PAGE4, APOC4, FNDC8, EBF2,
APOB, TBC1D28, TOPAZ1, PRSS53, OR1B1, PRND, PDCD1, FCN3, CYBB, CMTM5, SLX4IP, PSKH2, OPTC, HPGDS, LAMB4, PCNP, DRC7, MB, GJC2, GOLGA8T, LRRC27, SERPINB8, SERPINB3, SERPINB7, FAM209B,
PCDHGA2, FBXO48, PRF1, AMN, NT5DC4, CDH17, DLX2, PRH2, CFP, CARD11, LGALS9, AMPD1, ISLR2, EIF3CL, GPR149, TMPRSS12, LKAAEAR1, FAM114A1, GALNT5, NELL1, PASD1, GGN, SLX1A, PADI4, SOX30,
ZPLD1, AMIGO3, NRSN1, HTR4, NUTM2A, TMC2, CHRNB2, POU3F3, SCN3A, SLC7A7, CHRM4, DEFB134, SPDYE2B, CLCNKA, RNASE6, ADAM20, NWD1, IL18R1, TICAM1, FAM181B, SNAP25, CRHR2, G3BP1, DAB2IP, MCRS1,
RELA, KLHL14, GFPT2, NPPA, USP36, ATP5MJ, ANAPC1, LAMA4, EGFLAM, PIM3, YLPM1, HSCB, ZNF384, ADAM10, PKN1, PLP1, RSAD1, ASS1, RRN3, WAPL, PLCXD2, RPS18, WFS1, ATP5MG, GRAMD4,
KCTD3, CLK2, IFI27L2, AMN1, ZBTB35, CUL7, PDE6B, GAR1, ZC3HAV1, G6PD, CPXM2, STXBP2

Decreased expression (117):
- C2 (complement C2)
- PCDHA11 (protocadherin alpha 11)
- WDR93 (WD repeat domain 93)
- TAS2R4 (taste 2 receptor member 4)
- MGLL (monoglyceride lipase)
- FNIP2 (folliculin interacting protein 2)
- FBXL14 (F-box and leucine rich repeat protein 14)
- ENOX1 (ecto-NOX disulfide-thiol exchanger 1)
- C1QTNF2 (C1q and TNF related 2)
- EFCAB7 (EF-hand calcium binding domain 7)
- ACP5 (acid phosphatase 5, tartrate resistant)
- OMG (oligodendrocyte myelin glycoprotein)
- CHRNA7 (cholinergic receptor nicotinic alpha 7 subunit)
- TP73 (tumor protein p73)
- RBBP9 (RB binding protein 9, serine hydrolase)
- NPIPB2 (nuclear pore complex interacting protein family member B2)
- CCR10 (C-C motif chemokine receptor 10)
- IFI27 (interferon alpha inducible protein 27)
- ABLIM1 (actin binding LIM protein 1)
- H1-0 (H1.0 linker histone)
- FMC1 (formation of mitochondrial complex V assembly factor 1)
- ZNF398 (zinc finger protein 398)
- CWC27 (CWC27 spliceosome associated cyclophilin)
- HNRNPAB (heterogeneous nuclear ribonucleoprotein A/B)
- MMP23B (matrix metallopeptidase 23B)
- PPP1R17 (protein phosphatase 1 regulatory subunit 17)
- FBRS (fibrosin)
- EMILIN2 (elastin microfibril interfacer 2)
- SMARCA4 (SWI/SNF related BAF chromatin remodeling complex subunit ATPase 4)
- LIPI (lipase I)
- TPM3 (tropomyosin 3)
- CCDC38 (coiled-coil domain containing 38)
- CYP2C8 (cytochrome P450 family 2 subfamily C member 8)
- C9orf43 (chromosome 9 open reading frame 43)
- DIO3 (iodothyronine deiodinase 3)
- HSD3B7 (hydroxy-delta-5-steroid dehydrogenase, 3 beta- and steroid delta-isomerase 7)
- SERTM1 (serine rich and transmembrane domain containing 1)
- LHX1 (LIM homeobox 1)
- MINAR1 (membrane integral NOTCH2 associated receptor 1)
- MUCL3 (mucin like 3)
- IRF8 (interferon regulatory factor 8)
- NLRP10 (NLR family pyrin domain containing 10)
- SPMIP3 (sperm microtubule inner protein 3)
- ERVFRD-1 (endogenous retrovirus group FRD member 1, envelope)
- MPPED1 (metallophosphoesterase domain containing 1)
- PVRIG (PVR related immunoglobulin domain containing)
- PABPC1L2A (poly(A) binding protein cytoplasmic 1 like 2A)
- IL16 (interleukin 16)
- CD70 (CD70 molecule)
- DRICH1 (aspartate rich 1)
- KCNJ4 (potassium inwardly rectifying channel subfamily J member 4)
- SPOCD1 (SPOC domain containing 1)
- TRPV5 (transient receptor potential cation channel subfamily V member 5)
- ARPC5L (actin related protein 2/3 complex subunit 5 like)
- SLC34A2 (solute carrier family 34 member 2)
- ABCG8 (ATP binding cassette subfamily G member 8)
- CFAP61 (cilia and flagella associated protein 61)
- APRT (adenine phosphoribosyltransferase)
- TSPAN16 (tetraspanin 16)
- PIK3C2G (phosphatidylinositol-4-phosphate 3-kinase catalytic subunit type 2 gamma)
- FAM209A (family with sequence similarity 209 member A)
- DNAJC28 (DnaJ heat shock protein family (Hsp40) member C28)
- TPTE2 (transmembrane phosphoinositide 3-phosphatase and tensin homolog 2)
- JAKMIP1 (janus kinase and microtubule interacting protein 1)
- NAT1 (N-acetyltransferase 1)
- TMEM61 (transmembrane protein 61)
- PRCD (photoreceptor disc component)
- SELENBP1 (selenium binding protein 1)
- RGS7 (regulator of G protein signaling 7)
- HSD17B8 (hydroxysteroid 17-beta dehydrogenase 8)
- DCST2 (DC-STAMP domain containing 2)
- ABI3 (ABI family member 3)
- BHMT (betaine--homocysteine S-methyltransferase)
- VWA8 (von Willebrand factor A domain containing 8)
- ARHGAP11B (Rho GTPase activating protein 11B)
- CASP9 (caspase 9)
- FSTL5 (follistatin like 5)
- GPT2 (glutamic--pyruvic transaminase 2)
- SCD5 (stearoyl-CoA desaturase 5)
- SUSD6 (sushi domain containing 6)
- LRRC75B (leucine rich repeat containing 75B)
- IFIH1 (interferon induced with helicase C domain 1)
- GOLT1A (golgi transport 1A)
- RFX8 (regulatory factor X8)
- RBL2 (RB transcriptional corepressor like 2)
- COA3 (cytochrome c oxidase assembly factor 3)
- TLCD3A (TLC domain containing 3A)
- BANK1 (B cell scaffold protein with ankyrin repeats 1)
- FOXP2 (forkhead box P2)
- MSH4 (mutS homolog 4)
- SMIM11 (small integral membrane protein 11)
- LAP3 (leucine aminopeptidase 3)
- RXRA (retinoid X receptor alpha)
- PIGL (phosphatidylinositol glycan anchor biosynthesis class L)
- ZNF615 (zinc finger protein 615)
- SETD6 (SET domain containing 6, protein lysine methyltransferase)
- ACSL3 (acyl-CoA synthetase long chain family member 3)
- EXOC2 (exocyst complex component 2)
- LRIG3 (leucine rich repeats and immunoglobulin like domains 3)
- BLOC1S4 (biogenesis of lysosomal organelles complex 1 subunit 4)
- MAPK13 (mitogen-activated protein kinase 13)
- EFHC1 (EF-hand domain containing 1)
- B4GALT4 (beta-1,4-galactosyltransferase 4)
- WWC3 (WWC family member 3)
- THAP1 (THAP domain containing 1)
- SPG7 (SPG7 matrix AAA peptidase subunit, paraplegin)
- XPOT (exportin for tRNA)
- RNF7 (ring finger protein 7)
- NACC1 (nucleus accumbens associated 1)
- CRYZL1 (crystallin zeta like 1)
- GCAT (glycine C-acetyltransferase)
- OPRD1 (opioid receptor delta 1)
- IQGAP3 (IQ motif containing GTPase activating protein 3)
- RNF157 (ring finger protein 157)
- RBM15B (RNA binding motif protein 15B)
- DNAJC7 (DnaJ heat shock protein family (Hsp40) member C7)
- ZBTB22 (zinc finger and BTB domain containing 22)
